# CPC006 VCAP 24H-atorvastatin-10.0

Organism: Homo sapiens
Source: Enrichr library LINCS L1000 Chem Pert
Set type: genes differentially expressed after treatment with a drug or compound
Resource: https://clue.io/

Up-regulated or higher (33):
CHRDL1, CPNE1, ADH5, CACYBP, DLGAP4, ABL1, CA12, GGA2, GRM5, CLTA, MSH6, GMNN, GNB5, DNAJC9, CLPX, NAXD, DLGAP1, DSG2, EPRS1, ARHGAP28, CDK2, BATF, GPR12, CCL8, APLNR,
CLCN7, NOTCH1, SPP1, CIZ1, EP400, CFAP45, CHRND, CBFA2T2

Down-regulated or lower (7):
WASHC3 CEP97 ABHD5 PTPRJ GRK6 DPYSL3 HAVCR1
